Organism: Homo sapiens
Source: Harmonizome dataset LINCS L1000 CMAP Chemical Perturbation Consensus Signatures
Set type: small molecule perturbation
Association: gene-small molecule associations by differential expression of gene following small molecule perturbation
Measurement: gene expression by L1000 assay

Decreased expression (1):
- STAT3 (signal transducer and activator of transcription 3)

Gene set: SA-419090
